CPC020 A375 6H-BRD-K78373679-10.0
Homo sapiens, Enrichr library LINCS L1000 Chem Pert

Set type: genes differentially expressed after treatment with a drug or compound
Resource: https://clue.io/

Up-regulated or higher (40):
- ANGPT2 (angiopoietin 2)
- PRDM10 (PR/SET domain 10)
- CCL25 (C-C motif chemokine ligand 25)
- CYP2W1 (cytochrome P450 family 2 subfamily W member 1)
- CDK16 (cyclin dependent kinase 16)
- CYP2E1 (cytochrome P450 family 2 subfamily E member 1)
- CNDP2 (carnosine dipeptidase 2)
- ART3 (ADP-ribosyltransferase 3 (inactive))
- MNAT1 (MNAT1 component of CDK activating kinase)
- CYP51A1 (cytochrome P450 family 51 subfamily A member 1)
- MVB12B (multivesicular body subunit 12B)
- ITIH3 (inter-alpha-trypsin inhibitor heavy chain 3)
- ACHE (acetylcholinesterase (Yt blood group))
- IGFBP1 (insulin like growth factor binding protein 1)
- PTK2B (protein tyrosine kinase 2 beta)
- TRIM13 (tripartite motif containing 13)
- ADH5 (alcohol dehydrogenase 5 (class III), chi polypeptide)
- RNF34 (ring finger protein 34)
- C2CD5 (C2 calcium dependent domain containing 5)
- DMWD (DM1 locus, WD repeat containing)
- C5 (complement C5)
- P4HA2 (prolyl 4-hydroxylase subunit alpha 2)
- JUN (Jun proto-oncogene, AP-1 transcription factor subunit)
- SMNDC1 (survival motor neuron domain containing 1)
- SNCA (synuclein alpha)
- MAPRE3 (microtubule associated protein RP/EB family member 3)
- ASRGL1 (asparaginase and isoaspartyl peptidase 1)
- EHD2 (EH domain containing 2)
- ANXA11 (annexin A11)
- IFT81 (intraflagellar transport 81)
- ATP5PF (ATP synthase peripheral stalk subunit F6)
- ERG (ETS transcription factor ERG)
- ADCY2 (adenylate cyclase 2)
- SLC27A3 (solute carrier family 27 member 3)
- CCND2 (cyclin D2)
- XK (X-linked Kx blood group antigen, Kell and VPS13A binding protein)
- STX1A (syntaxin 1A)
- CYP1A2 (cytochrome P450 family 1 subfamily A member 2)
- HTR5A (5-hydroxytryptamine receptor 5A)
- ITGB4 (integrin subunit beta 4)

Down-regulated or lower (35):
HSPA8, APMAP, AMPD1, DHRS2, ATF7IP, TMCO1, CDKN2D, UBOX5, AKT1, AMDHD2, AMPD2, APPBP2, HLA-DRA, EHMT1, MTCL1, AICDA, GPAA1, TMEM230, CAPZB, MSX1, BAMBI, HOXA10, DAG1, ACSBG1, GINS2,
ENPP1, PIGB, BCLAF1, CARMIL1, CDC14B, CPNE6, CHRNA4, SGF29, ARHGDIA, CHRNG
